Organism: Rattus norvegicus
Source: Enrichr library DrugMatrix
Set type: genes differentially expressed in rat or human cells and tissues after a compound
Resource: https://ntp.niehs.nih.gov/drugmatrix/

Up-regulated or higher (315):
Aadat, Abcc4, Acaa1b, Acaa2, Ackr3, Acox1, Add3, Adh1c, Adtrp, Agpat1, Agxt2, Aif1, Ak4, Akr7a3, Aldh6a1, Ankrd37, Anp32a, Apcs, Araf, Arhgap18, Atf3, Atp6ap2, B3GNT1, Babam1, Bach1,
Bag3, Bdh2, Bhlhe40, Btg2, C1qa, C1qb, C1qbp, C1qc, Cbs, Ccl2, Ccn2, Ccnl1, Cd74, Cebpd, Ces1c, Cfl1, Chdh, Chpt1, Ciapin1, Cisd1, Cisd3, Clk4, Cnn3, Cox19, Cox5a,
Cp, Cpt1a, Creg1, Crem, Csad, Ctsl, Ctss, Cubn, Cxcl10, Cxcl11, Cyb5a, Cyb5b, Cyp2e1, Cyp4a8, Dcn, Ddc, Decr1, Depp1, Dgkg, Dnajb9, Dstn, Dusp5, Dynll2, Echdc2, Echs1,
Eci3, Egr1, Egr2, Ehhadh, Eif2s2, Eif4a1, Emc3, Enc1, Enpep, Epcam, Ephx1, Ephx2, Eps8, Etfb, Etnk1, F3, Fah, Fgl2, Fh, Fos, Ftcd, G0s2, G6pc1, Gadd45a, Gal,
Galm, Gbp2, Gclc, Gclm, Gda, Gdf15, Ggh, Gldc, Glod5, Glul, Glyatl2, Gnmt, Gnpnat1, Gpx2, Gsr, Gsta2, Gsta3, Gstp1, Gstt1, Gstt3, Haao, Hacl1, Hadhb, Hdip1, Herpud1,
Hmga2, Hmgb1, Hmox1, Hpn, Hrg, Hspa5, Hspa8, Id1, Id2, Idh3g, Ier2, Ifit2, Ifit3, Ifrd1, Igfbp3, Il33, Irf1, Irf7, Irf9, Isg20l1, Itprid2, Ivns1abp, Jam2, Jun, Junb,
Kcna2, Klf6, Klf9, Klk1b3, Pnp, Kmo, Kti12, Lamp2, Ldhb, LOC100910973, LOC103690178, LOC120102456, Macrod1, Manf, Mcrip2, Mfn1, Mgp, Mgst1, Mif, Mpst, Mrps18b, Mrps35, Napa, Nat8f3, Ndel1,
Ndrg1, Ndufa3, Ndufs7, Nherf1, Nipsnap1, Nit2, Nqo1, Nr0b2, Nr1h4, Ntmt1, Oas1k, Olfml1, Osgin1, Palm2akap2, Papss2, Pbld1, Pck1, Pdk2, Pecr, Per1, Pex11a, Pex13, Pfdn2, Pgam1, Pgrmc1,
Plac8, Plpbp, Pnpla2, Pnrc1, Popdc2, Ppcs, Ppp2ca, Prdx1, Prelid1, Prodh1, Prodh2, Psmb9, Psme1, Psme2, Ptcd3, Pts, Pxmp4, Pyroxd2, Rab11a, Rab6a, Rarres2, Rbm8a, Rbp1, Rbpms2, Rfk,
RGD1561181, RGD1564906, Rheb, Rhoa, Rhoc, Rida, Rin2, Ripk4, Rnf181, Rpl29, Rpl6, Rps17, Rps3a, Rps8, RT1-Da, RT1-DMb, Rufy1, Samd9, Sat2, Selenbp1, Selenop, Sert1, Sertad1, Sgta, Shmt2,
Sik1, Slc13a2, Slc17a5, Slc20a1, Slc22a12, Slc22a18, Slc22a5, Slc25a10, Slc25a20, Slc25a25, Slc25a3, Slc25a33, Slc27a2, Slc2a2, Slc38a3, Slc3a2, Slc48a1, Slc4a4, Slc6a18, Slc7a7, Smagp, Snx5, Sod1, Sorbs1, Xdh,
Spsb1, Sptbn1, Src, Srxn1, Stat1, Stat2, Stat3, Stradb, Sult1a1, Tmbim6, Tmed10, Tmed9, Tmem134, Tmem150a, Tmem205, Tmem252, Tnfrsf12a, Tpt1, Tsc22d1, Tsc22d3, Tsku, Tst, Txn1, Txnip, Ube2f,
Ugdh, UGT1A6, Ugt2b7, Unc5a, Upb1, Uqcrh, Usp18, Usp2, Vdac3, Vmp1, Wars1, Zbtb7a, Zfp354a, Zfp36, Zfp638

Down-regulated or lower (285):
Gucy1b2 Stmn1 Lage3 Slc22a2 Hsd11b2 Tagln2 Uap1l1 Bnip3l Maf Marcks Ccni Snw1 Bkgd Ranbp1 Uqcrc2 Pacc1 Mrfap1 Eln Pttg1ip Nptxr Rps11 Psph Stk10 Akr1a1 Nek7
Rps15 Fth1 Lrpap1 Cstb Arf4 Bsg Tagln Kifc1 Anapc2 Cltrn Glb1 Hipk1 Nfib Atp1b1 Dcakd Coa5 Lamp1 Rnf10 Acss2 Rtl8a Washc3 Wls Inhbe Rpl10a Rbis
Mxd4 Slc38a2 Map4k3 Comt Rpl39 Eef2 Cela1 Sephs2 Mrps33 Apoo Atrnl1 Pkig LOC690109 LOC302085 Ppfibp1 Ethe1 Calm2 Tmem14c Stmp1 Fem1b Serf2 Rnaset2 Btbd1 Pklr Sfrp2
Tnfsf12 Psat1 Tmem256 Tceal8 Laptm4b Adora3 Rpl12 Dpp4 Srrm2 Cxxc5 Serbp1 Gnb1 Hexa Tmlhe Cox7b Slc37a4 H1f0 Atp5f1a Ltbp4 Fahd1 Plcg1 Mrpl53 Klc1 Spp1 Mrpl16
Marchf6 Rps10 Calm3 Hao2 Nap1l4 Maf1 Ndufa5 Mpc1 Sephs1 Ppp2cb Lrp2 Wbp2 C18h18orf32 Atp6v0e2 Fxyd2 Plbd2 Sft2d2 Tbc1d14 Ctbp1 Akt1 Mal2 Ran Atp5f1d Uba2 Trim28
Hbs1l Nid2 Sdhb Park7 Mrps23 Manba Ldhal1 Fam91a1 Trir Ciao2a Slc7a12 Septin4 Ctdsp1 Mgat4b Cdc50a Slc6a8 Dnpep Arl2bp Fbln5 Tpcn1 Slc19a1 Gpx3 Ldha Bckdhb Tff3
Rpsa Fahd2a Fbxo9 Myh9 Tmem183a Dio1 S100a16 Trim35 Picalm Gpr21 Ccdc47 Myadm Rpl10 Cggbp1 Gc Tceal9 Tubb5 Tsen34 S100a1 Rrp7a Itm2c Tm9sf2 Sostdc1 Cltc Ankmy2
Acsm2 Mrps7 Timm8a1 Anpep Hsbp1 Papss1 Vdac2 Tbca Crtap Prph Bckdk Mtmr10 Oplah Nudt4 Inmt Slc25a30 C13h1orf116 Espn Atp5mc3 Umod Ei24 Cycs Slc22a1 Ibsp Cxcl12
Zdhhc16 Cryz Btf3 Pfdn5 Dusp7 Eif5 Nrep Igfbp5 Cdc42 Immt PTHR1 Hspa4 Eif4g2 Kank1 Cox7a2l Tram1 Krt7 Cdh1 Anxa5 Smpd1 Ndufb11 Plau Clcnka Ncbp1 Rab29
Retreg1 Alas2 Rps6 Tgm2 Cog2 Cavin3 Col4a5 Odc1 Wfdc2 Spon1 Ubl3 Churc1 Rbbp7 Faap24 Col6a3 Rps19 Xylb Eef1b2 Gatm Acy1 Selenof Hnmt Dram2 Slc3a1 Dock8
Akr1b1 Tnc Ahcy Anxa1 Psmb3 Galnt11 Ssr2 Sf3b2 Pdcd6ip Prkd3 Sparc Pitpnb Lactb2 Adi1 Defb1 Dnaaf9 Hnrnpk Mpnd Dpp7 Prdx2 Fundc1 Mtmr11 Ermp1 Srsf11 Flna
Tspan3 Iah1 Ndufb8 Anapc5 Ankrd10 Atp5mc1 Hmgn1 Msrb1 Rack1 Isyna1

Gene list: Chlorobenzene-500 mg/kg in CMC-Rat-Kidney-1d
